Gene set: SIN3A KD human GSE35696 sample 3118
Species: Homo sapiens
Database: Enrichr library Gene Perturbations from GEO
Study: GSE35696
Set type: genes differentially expressed after knockdown, knockout, mutation or overexpression of the named gene
Resource: http://www.ncbi.nlm.nih.gov/geo/

Up-regulated or higher (229):
PMM1, EFNA1, HTN3, LOC439911, MCL1, DUSP4, CLDN4, HECTD3, LOC100996349, CEBPB, TNFSF12, KCND1, PRORSD1P, KLF6, LTC4S, METRNL, C2CD4A, NEURL2, RND3, SERAC1, YRDC, LOC100133461, S100A5, MGAT4A, TMEM255A,
LOC648556, CD1C, MOK, A4GALT, NAMPT, FOSB, LINC00703, INAFM1, UBALD1, ZNF541, SDF2L1, NKX6-2, MAP3K14-AS1, LOC100505474, UBALD2, ZNF558, ANKRD1, CDK3, PRDM12, PYGM, TEX28, CSRNP1, PLXNB3, AMT, PIP5KL1,
SPIDR, SLC27A1, GADD45G, MGC20647, LOC399884, RND1, KCTD6, CYP26A1, SEPTIN7-DT, PLK2, LOC100270804, NFKBIZ, MIR22HG, NEUROG3, CCM2L, CTRL, LOC100288968, PIM3, DRAP1, LOC285638, LOC401317, ZNF470, IL20, IER2, LOC202025,
AREG, SIK1, CALCB, LRG1, GOLGA6A, MAP1LC3B, EDN1, TMEM132D, CD14, LOC100507063, OR12D3, ZNF695, MYC, LOC100505808, JUNB, NOX3, GPR37L1, UBD, SLC25A25, MMP17, SIRT7, CFAP206, DEPP1, GARIN1A, SLC2A8,
NTS, SLC6A7, CACNA1G-AS1, FOS, MYBPC3, LY6G5B, IRF2BPL, SNORD116@, KIFC2, SPMAP2, OK/SW-CL.36, ID1, KIF9, S100A2, ANXA2R, CCDC38, ZFP36, TMEM190, BHLHE23, ZBTB24, IRS2, CEBPD, ZSCAN1, LOC100506762, CCN2,
FAR2P2, TTTY5, CHRM4, RGS16, PRAMEF12, EGR2, MTMR12, LOC100289230, LINC01619, SSBP1, GADD45B, BTK, CISH, SOCS3, PRRG2, LOC100996342, CLDN7, EPN2-IT1, RPPH1, DUSP5, LOC100507375, HCAR3, TNFRSF13C, CCN1, SAXO2,
PISD, LOC642776, BCL6, DUSP10, CEP170B, VMP1, MAK, PRSS22, DCD, FLJ41757, CCDC154, AMOTL2, TMEM88, SERPINA3, TREML3P, LOC100147773, DDIT3, IGL, IGSF11, GAL3ST1, ERO1B, MIR21, RLN1, XPNPEP2, CCNL1,
GPRC5A, ELF3, ASMTL, NEAT1, IRF7, YBX2, ARHGEF25, RASL10A, PRADC1, LOC100506430, HES1, EGR3, SCARNA2, BRI3, ETS2, TCN1, BATF, EGR1, JUN, GRINA, TUFT1, VEGFA, NLRP2, HLA-E, IRF1,
IER3, CITED4, LOC100509649, BHLHE40, C7orf57, LOC100505570, KLF10, C6orf147, LYG1, BARHL1, LOC101927623, PPP1R16A, SGK1, FGG, LOC100288954, PMAIP1, KLF4, ADM, GPR65, TFAP2E, MAFF, LSMEM2, JMJD1C-AS1, SOWAHC, DNAI7,
TAP1, USP35, SNAI2, PLIN1

Down-regulated or lower (371):
ABCA11P, ABCA12, ACE2, ACOT2, ACOT4, ACTL8, ACTR3C, ACYP2, ADGRD1, AGR2, ALDH1A3, ALG10B, ALKBH2, ALOX15, ANKRD27, ANXA3, ARL13B, ARMCX1, AS3MT, ASB9, ATL1, ATP6V0E2-AS1, BBOX1-AS1, BBS10, BBS2,
BCL11A, BCL11B, BCO1, BEX1, BICRAL, BLNK, BOLA3-DT, C10orf143, C10orf95-AS1, C1orf210, C1orf53, C1orf74, C22orf39, C2orf15, C3orf80, C5orf34, C9orf152, C9orf40, CACNG1, CALHM2, CARD6, CCDC77, CCDC8, CDC42EP5, CDK5R1,
CDO1, CENPBD1P, CFHR1, CGREF1, CHST2, CKMT1A, CKMT2, CNFN, CNRIP1, COL9A3, COQ10A, COXFA4L3, CPEB1, CPLX1, CPNE2, CPPED1, CPVL, CREB3L4, CTSO, CYP20A1, CYP2J2, CYP4V2, DDIT4, DENND6A, DHFR2,
DKK1, DLX6, DNER, DOK7, E2F8, EED, EFS, EHHADH, ELAVL2, EMX2, ENDOU, ENPP5, EOGT, EOMES, EPN3, FAM133A, FAM169A, FAM226B, FANCB, FBXW4, FGD4, FGF7, FGFBP2, FKTN, FLJ44896,
FLJ45482, FLRT3, FMR1, FRK, FZD10, FZD2, GABRB3, GALNT12, GBE1, GBP3, GIMAP4, GLIDR, GLMN, GNG4, GORAB, GPNMB, GPR137B, GPRASP2, GRAMD1C, GTF3C6, H3C6, HCG11, HDHD2, HEXIM2, HLA-DMB,
HMCN1, HNRNPU, HOTAIR, HOXC6, HOXD10, HSD17B6, HSPBAP1, HTRA1, IFT74, IGDCC4, IGSF5, INA, INAVA, INHBB, INSIG1, ITPRIPL2, JPX, KBTBD7, KCNA3, KCNC1, KCNJ5-AS1, KCNJ8, KCTD12, KCTD21, KEAP1,
KHDC4, KIAA1210, KMT5B, KPTN, LAMB1, LGALS1, LINC00648, LINC00853, LINC01116, LINGO1, LOC100049716, LOC100128737, LOC100130360, LOC100130458, LOC100134317, LOC100134822, LOC100286925, LOC100288092, LOC100288985, LOC100289026, LOC100289294, LOC100505730, LOC100506098, LOC100506162, LOC100506395,
LOC100506828, LOC100507265, LOC100507486, LOC101926892, LOC101927735, LOC101927746, LOC158402, LOC257396, LOC283357, LOC389765, LOC653602, LOC729088, LOC730101, LOXL1, LOXL1-AS1, LPAR1, LRRC8B, MANEAL, MANSC1, MAPK13, MBNL3, MEPCE, MEX3B, MLKL, MLLT11,
MPZL2, MSL2, MSMB, MTCP1, MTR, N4BP2, NABP1, NALF2, NAP1L2, NAP1L3, NBN, NCKAP5, NEMP2, NHEJ1, NINL, NMI, NNT-AS1, NPY1R, OLFM1, P3H4, PABPC4L, PANK1, PCDHB14, PDP2, PGAP4,
PGBD5, PHF14, PHF19, PIGB, PLAAT1, PLEKHG4, PLGLA, PNMA8A, PNPLA3, POGLUT3, POLE4, POLR3GL, PON2, POU6F2-AS2, PROCR, PRR12, PRR7, PRRT3, PRTFDC1, PTPRG-AS1, QPCT, QPRT, RAB26, RAB31, RAB39B,
RAC3, RAD51L3-RFFL, RASSF5, RCBTB2, RGS22, RHOBTB1, RIPPLY2, RIPPLY3, RND2, RPS4X, RSRP1, S100A14, SACS, SALL2, SASH3, SDHAF4, SDHAP2, SELENOP, SERPINH1, SHISA2, SIDT1, SLAIN1, SLC10A4, SLC22A15, SLC25A21,
SLC26A2, SLC35A5, SLC35G2, SLC43A2, SLC68A1, SLC6A14, SLITRK5, SLX4IP, SMAD7, SNHG3, SPANXB1, SPATA31G1, SPIN2B, SRD5A3, ST6GALNAC2, STEAP2, SUSD5, TAF1A, TBC1D32, TBCK, TCHH, THNSL1, THOC6, TIMP1, TMA16,
TMC4, TMEM150C, TMEM268, TMEM61, TNNT1, TP53I3, TRIM13, TRIM6, TSNAX-DISC1, USP27X-DT, VCAN, VGF, WASIR1, WDFY3-AS2, WDR76, WNT5A, XK, YBEY, ZBED1, ZBED3, ZBED8, ZBTB21, ZBTB8A, ZC3H10, ZC3HAV1L,
ZDBF2, ZEB1-AS1, ZFP30, ZFP62, ZFP69, ZFP69B, ZFY, ZG16B, ZKSCAN4, ZNF112, ZNF114, ZNF137P, ZNF182, ZNF185, ZNF189, ZNF213-AS1, ZNF239, ZNF260, ZNF280B, ZNF280C, ZNF285, ZNF30, ZNF304, ZNF322, ZNF37BP,
ZNF423, ZNF436, ZNF485, ZNF557, ZNF566, ZNF572, ZNF623, ZNF624, ZNF658, ZNF691, ZNF717, ZNF750, ZNF767P, ZNF780A, ZNF782, ZNF785, ZNF786, ZNF805, ZNF850, ZSWIM3, ZXDA
